Gene set: MGS836 Murine age24wk myocardium obese leptin def genetically fat v calorie resticted diet GSE16790
Species: Mus musculus
Database: Enrichr library SysMyo Muscle Gene Sets
Study: GSE16790
Set type: genes differentially expressed in disease samples or models against controls
Resource: http://sys-myo.rhcloud.com/

Down-regulated or lower (151):
Acaa2, Acadl, Acot1, Acot2, Acsl1, Adra1b, Agpat2, Aldh9a1, Anapc4, Angpt1, Apod, Art3, Art4, Asrgl1, Atp6v0e2, Atraid, Bcl2l11, Bhlhb9, C230035I16Rik, Ca4, Carmil1, Carns1, Cdc123, Cdk5rap3, Chkb,
Cidea, Cirbp, Cln6, Clpx, Cpt1a, Crbn, Cul4b, Cyp2d22, Dctn6, Ddrgk1, Ddx59, Decr1, Dgat2, Dhrs4, Dhrs7c, Dixdc1, Dnajc7, Drap1, Dsg2, Eci1, Eci2, Eef2k, Efhd2, Ehhadh, Eif1,
Eif4ebp1, Elmod3, Hlf, Ephx2, Etfbkmt, Ezr, Fbp2, Fbxo21, Fbxo31, Fbxo32, Fgf1, Fig4, Fkbp10, Fmo2, Gdpd1, Gm14964, Gm20632, Gpcpd1, Gstm1, H1f2, Hadha, Hmgcs2, Hsd17b11, Hsdl2, Inmt,
Ino80c, Inpp5k, Klhl13, Lgals4, Lpcat3, MARC2, Mlycd, Myom2, Ndufv1, Neat1, P3h4, Paqr9, Pdcl3, Pdk4, Pdzrn3, Per2, Perp, Pex11a, Pgrmc2, Phb2, Pik3ip1, Pik3r1, Pitpnb, Plin4, Plin5,
Pnpla2, Prg4, Prkg1, Psmd4, Rabac1, Retsat, Rorc, RP23-370A2.7, Rtcb, Samm50, Scaf8, Sema3g, Sf3b2, Sgca, Slc25a28, Slc25a34, Slc27a1, Slit3, Snhg8, Snx4, Sod1, Sugp1, Sult1a1, Supt5, Syf2,
Syncrip, Tcf23, Tfdp2, Tfpt, Tmem100, Tmem184c, Tmem203, Tmem41a, Tmtc1, Trim24, Trim54, Tspan4, Ttc12, Txnip, Uchl5, Ucp3, Usp54, Vwa8, Wrnip1, Yjefn3, Zbtb11os1, Zbtb16, Zdhhc4, Zfp697, Zmym5,
Znhit6
